Gene set: MCF7 REGORAFENIB 1ΜM 24H
Species: Homo sapiens
Database: Enrichr library Sciplex Drug Perturbation Signatures 2025
Set type: genes differentially expressed after treatment with a drug or compound
Resource: https://jaspar.elixir.no/

Up-regulated or higher (500):
AATF, ABCC1, ABCC3, ABHD2, ABI2, ABL1, ACBD6, ACTR3, ADIPOR2, AGAP3, AGTPBP1, AHCTF1, ALDH18A1, ALG13, AMZ1, ANAPC5, ANKRD11, ANP32A, AP1S1, AP3D1, AP4E1, APP, AREG, ARF1, ARID1B,
ARTN, ATIC, ATMIN, ATP1A4, ATP1B1, ATP2C1, ATP9A, ATRX, ATXN1, ATXN10, ATXN3, BAG5, BBX, BDP1, BICD1, BLTP2, BMP7, BRCA1, BRCA2, BRD2, BRI3BP, BRWD1, CA12, CACNA1C, CADPS2,
CALM1, CAMSAP1, CAMSAP2, CAPN9, CBY1, CCDC170, CCDC6, CCDC85B, CCDC88C, CCND1, CCT2, CCT5, CDC27, CDC37, CDC42BPA, CDKAL1, CELSR2, CEP128, CFDP1, CHCHD3, CHD4, CHD7, CHEK2, CHERP, CHLSN,
CLSTN1, CMSS1, COA1, COG5, COL18A1, COMMD1, COP1, CORO2A, CREBBP, CSDE1, CSNK1A1, CTDSPL2, CTNND1, CYRIB, DAAM1, DDX46, DDX56, DEK, DERL1, DGKH, DHX57, DMXL2, DNAJC5, DNM1L, DNMBP,
DOCK5, DOP1B, DSCAM, DST, DTNA, DUT, DYM, E2F3, EDF1, EEF1A1, EEF1D, EEF2, EIF2AK4, EIF2S1, EIF3B, EIF3E, EIF3I, EIF3J, EIF4B, EIF4E2, EIF5, ELK4, ENO1, EP300, EPRS1,
EPS15L1, ERBB4, ERC2, ERRFI1, ESF1, EXOC4, EXT1, FAF1, FASN, FGD4, FGF13, FLII, FLNA, FMN1, FREM2, FUT8, GABPB1, GAPDH, GFOD1, GLCCI1, GMPS, GNA14, GNAS, GOLGB1, GON4L,
GPATCH2, GPD2, GPHN, GPRC5A, GREB1, GSK3B, GTF3C4, H3-3B, HDGF, HEATR6, HELLS, HM13, HMGB1, HNRNPD, HNRNPR, HNRNPUL1, HSP90AA1, HSP90AB1, HSP90B1, HSPD1, IARS1, IFI27, IGSF1, IMMP2L, INPP4B,
INTS2, IREB2, ISG15, ITGB5, JARID2, KARS1, KCNK1, KDM1A, KDM5A, KIDINS220, KIF13B, KIF16B, KLHDC10, KMT2A, KPNB1, KRIT1, KRT80, KTN1, LAMC1, LARGE1, LCOR, LDHA, LDLRAD4, LOXL2, LPP,
LRIF1, LRP8, LRPPRC, LRRC8A, LZIC, M6PR, MACC1, MACF1, MACROD2, MAGI3, MAP3K1, MAP3K20, MAP7, MAPK1, MAPK6, MBTD1, MDM4, MED12, MED12L, MED13, MEF2A, METTL2A, MGA, MGLL, MIB1,
MKI67, MLEC, MLXIP, MMAB, MON2, MREG, MRPL19, MSH3, MSI2, MTFR1, MTHFD1, MTHFD2, MTPN, MYB, MYCBP2, MYO1B, NAA15, NAV1, NAV2, NCOA3, NDUFAF6, NDUFS1, NEBL, NELFCD, NEO1,
NFATC3, NHP2, NHS, NIBAN2, NIPBL, NLN, NMD3, NOL10, NOLC1, NOP58, NPTN, NRAS, NRIP1, NRP1, NSMCE2, NT5C2, NUCKS1, NUP107, NUP160, OSBPL1A, OSBPL9, OSGEP, OXR1, P4HA1, PA2G4,
PABPC1, PAN3, PARD3, PARP4, PARP9, PBRM1, PBX1, PCDHB16, PDE8A, PDLIM5, PDSS1, PDSS2, PEBP1, PGR, PHACTR2, PHIP, PHPT1, PHTF1, PITPNC1, PKM, PKN2, PKP4, PLCB1, POTEF, PPA1,
PPIB, PPP1CA, PPP1R12A, PPT1, PRAG1, PRKAR2A, PRKDC, PRR14L, PRRC2B, PRRC2C, PSMB5, PSMD1, PSMD6, PTK2, PTMA, PTP4A2, PTPN1, PTPN3, PTPRE, PTPRK, PTTG1IP, QRICH1, QRSL1, QSER1, RAB40C,
RAB7A, RAD21, RAD23B, RALGAPA2, RASGRP1, RB1CC1, RBL1, RBM12B, RBM25, RBM33, RBPMS, RC3H1, RCC1, RERG, REST, REV1, REV3L, REXO5, RFWD3, RFX7, RHOA, RHOBTB3, RMND5B, RNASE12, RNASE3,
RNF38, RPL14, RPL18, RPL19, RPL23A, RPRD2, RPS2, RPS3A, RPS7, RPS8, RPS9, RRP1B, RSL1D1, S100A10, S100A11, SCD, SDK1, SEPTIN9, SERBP1, SERPINA3, SET, SETBP1, SF3B3, SFMBT2, SH3BP5,
SHLD2, SKAP2, SLC12A2, SLC19A1, SLC1A5, SLC25A17, SLC25A21, SLC25A24, SLC25A25, SLC25A36, SLC25A5, SLC35D4, SLC38A2, SLC4A7, SLC6A14, SLC9A7, SMAD3, SMC1A, SMG7, SMIM14, SMYD3, SND1, SNX29, SNX5, SOX4,
SPIDR, SPOP, SPRED2, SPTSSB, SRRM2, SRSF2, SRSF4, SSB, STIP1, STK10, STK39, STK4, SULF2, SUPT16H, SUPT3H, TAF4, TANC2, TASOR2, TASP1, TBL1X, TCF25, TCFL5, TET2, THOC2, THRAP3,
THSD4, TIAM1, TKT, TLK1, TMCC1, TMEM150C, TMEM178B, TMEM87B, TMPO, TMSB10, TMSB4X, TNPO3, TOB1, TPD52L1, TPI1, TPR, TRAF3, TRIM37, TRIM56, TRIO, TRPC4AP, TSC22D2, TSEN2, TTC17, TTC28,
TTC3, TTF1, TUFM, UBAP2L, UBC, UBE2E1, UBE2H, UBE3A, UBE3C, UBE4A, UBTF, UBXN4, UGDH, USP13, USP47, USP8, VKORC1, VMP1, VPS4B, VPS53, VPS72, WAC, WDHD1, WIPF1, WWC1,
WWC3, WWP1, XPC, XPO5, XRCC5, YWHAB, YWHAZ, YY1, ZBTB11, ZBTB35, ZBTB7A, ZC3H13, ZC3H4, ZCCHC7, ZFAND3, ZFHX3, ZFP36L2, ZNF107, ZNF148, ZNF217, ZNF43, ZNF7, ZNF804B, ZNRF1, ZZZ3

Down-regulated or lower (500):
NCAM2, ENOSF1, CERS6, EXOC6B, IRS1, RUNX1, NDFIP1, AOPEP, ERBB3, PSPC1, SOS1, TUG1, TLE1, RGS12, ATRN, COBLL1, LCORL, CMTM8, CD81, SRPK2, AGR2, ERC1, SNRNP70, DNASE1, DLG5,
KDM2B, PIK3C2A, TMEM165, ELF2, RAB6A, RPN1, MAN2A1, STRN3, ROCK2, CTNND2, TMBIM6, MRPL37, CDH15, COX6C, IP6K1, CLDN3, RPTOR, SLC38A1, RORA, MTDH, SLC24A3, ATXN7L1, ELOVL1, FRYL, SCARB2,
H2AZ1, TBC1D12, HEATR5B, PPP1R12B, POM121C, MAST4, QTMAN, PPP4R3B, RAP1A, PERP, SLC9A1, MYOF, BBLN, STX8, EVL, MYO1E, AHNAK, ARID2, CEMIP2, SQSTM1, GNB2, TPX2, PITPNA, SIPA1L1, ZDHHC20,
BRK1, SLF2, TMTC3, ESRP1, RAD51B, PAIP2, SCUBE2, NAALADL2, WHAMM, PPM1H, CPT1A, NRCAM, FAM174B, EPHA6, NRDC, SP3, SHTN1, ABCA2, JPT2, APOD, CUX1, BNIP3L, B3GALNT1, ZMYND11, RTN4RL1,
ATG12, KDM2A, ABCA12, CEACAM6, ANKS3, SMARCC2, DNAJC11, SLC39A9, ATP2A3, CNKSR3, PSD4, HS3ST3A1, SLC35B2, MCPH1, JUP, BAZ2A, SACK1B, FIS1, KRT18, RMND1, PPP3CA, TBCE, RACK1, FANCI, DLC1,
CSNK1D, SLC9A2, ADAM17, TBL1XR1, LIMD1, BAZ2B, EIF4G3, BRD8, ALCAM, RTN3, STAT6, RPS25, ACACA, EPB41L5, MRTFB, CUTA, ASPM, MTCL2, HECTD4, CAV1, TMEM131L, TACC1, MTG2, MAGT1, SETD5,
KAT6B, AK1, VDAC2, H2AC6, HMGXB4, HACD3, WDR33, FDPS, ARHGAP11B, PCCA, COG4, RGS17, VGLL4, HIVEP3, AKAP13, MYO16, DSPP, STAU1, HS6ST1, HS2ST1, ZNF260, CLNS1A, TMEM64, KCMF1, NCKAP1,
SLC44A1, APPBP2, BCAS3, CBX1, CDH18, TMX1, UBA52, DAGLB, MIS18BP1, APTX, MBTPS1, FIGN, SPOPL, RCOR1, HERC1, DCUN1D4, EEIG1, RPLP1, LMNA, LY6E, KIF20B, BSG, FXYD3, YWHAE, RPS29,
RPL12, NBEA, LYPD6, RALGPS2, RAB11FIP3, CCDC148, POLR2A, FTH1, PRKG1, P4HB, MTIF2, PPP2R5E, SERINC5, SGMS1, NME3, CAMK2G, CASK, NUCB2, ZRANB1, IDH2, SLC25A29, GATA3, JAK2, STYX, BRIP1,
SPTBN2, NCOA6, INVS, CALCR, ADD1, PHF21A, MALRD1, BPTF, TRERF1, NPEPPS, TM9SF3, KRT8, NUP98, SLC25A16, CDCA2, GFRA1, RDX, STARD10, CYBA, NINJ1, FGF12, CAMK2D, IGFBP5, YLPM1, STRBP,
PSMD7, CKAP5, WBP1L, ANK3, KNOP1, ADCY1, RPS15, AGAP1, ZNF12, PPM1D, EEIG2, CPEB3, TOP6BL, FDFT1, RPN2, TRAM1, POLK, SLC39A6, GATAD2B, NPC1, DSN1, PTPRS, SDHA, ABCC5, NRG3,
SMURF1, NF2, SIRT2, KRT19, KLHL4, RNF138, ZNF429, TLN2, DCDC2, CHD6, C5, ARFGEF1, TRPS1, MANBA, VKORC1L1, PRKCI, PDS5A, SYNE2, ATP6V0E1, RNASEK, PRKCSH, TENM3, BMPR2, TMEM164, LATS1,
PRMT1, FOXM1, SMG1, POLR2L, KDELR2, PCGF5, TESK2, SCLT1, RHEB, PPP2R5C, UBE2M, ELAPOR1, PHF14, NUP210L, TIMP1, HECW2, AFF1, SRGAP1, PALS1, PCDH7, PPP4R1, RPL38, CELSR1, FZR1, PPP1R3B,
TM7SF2, ADGRG6, ASH1L, IFNAR1, BAG6, SENP5, KCNJ3, SREBF1, TMEM205, MTRFR, TFF1, MCM3AP, KIF5B, DHRS7B, MUC1, PIAS2, INSIG1, ZNF791, ZNF609, RALGAPA1, PRPF40A, FLNB, FOXO1, ATOSA, TNRC6B,
LLGL2, CRTC1, ITGB1, MVD, TRPM7, ZBTB4, TOM1L2, NPRL3, MTUS1, RPLP0, PPDPF, HSPB1, ESYT1, SLC25A1, LITAF, DPEP2, USP32, LGALS3, ARMC9, FBXO11, DDX6, KIF4A, DIDO1, RSL24D1, LRP10,
ANKRD13C, MECOM, ATG7, TPM1, TBC1D9, MMGT1, DDX17, MAP2K1, DGKZ, HECTD1, LATS2, NOVA1, MROH1, CCSER1, PIP5K1A, MYO5C, FTL, KIAA0319L, H2BC5, ARHGEF11, RPS16, KMT2E, LARP4B, ENPEP, OSBP2,
ESR1, NEMP1, LMBR1, TULP4, PCNX2, ARMH3, DMXL1, EMP2, BCL2, CTSD, ANKS1B, ATL2, CALR, ESPN, SHANK2, PRSS8, FBP1, SKIL, RPS11, PDE4DIP, RPS21, RAB3GAP2, DAG1, UST, PPP2R3C,
NR6A1, LYPD6B, MAD1L1, ARHGAP24, KPNA2, TNFAIP1, KANSL1, PARP6, AGO3, NAA25, NFAT5, TXNDC16, LRBA, IGF1R, DDOST, SLC35A4, SUZ12, EPN2, ZNF500, TCF20, MYL12A, BICDL1, SPG21, CUL7, NPLOC4,
RASSF8, SAMD8, CSTF3, GRTP1, TACC2, ZFAND2A, EPB41L1, SLC35E3, SYTL2, LAMP2, SYT12, GLI3, JADE3, MDGA2, SCAMP2, TNPO1, GPC6, DLGAP4, CCS, ARL15, ADGRV1, NSD2, SIK3, MGAT5, FN1,
GAK, UVRAG, CCDC91, CCDC47, NBEAL1, ATRNL1, VPS28, RAB31, ATL3, IRS2, UACA, NHSL1, CDC42BPB, ANKRD13D, SEMA3C, UBE2L3, SBNO1, TMC4, TAC4, H2BC15, SLC44A2, BASP1, POLDIP3, EXOC3, CRK
